SGK3 knockdown 96h HCC515
Homo sapiens, Enrichr library L1000 Kinase and GPCR Perturbations

Set type: genes differentially expressed after knockdown, knockout, mutation or overexpression of the named gene
Resource: https://clue.io/

Up-regulated or higher (300):
CFAP46, KCNJ1, GRK1, MYH14, SOCS7, ZXDB, MYLK, CDK6, POLR2I, ATXN7L1, NAT9, LOC399491, CD101, TRIP6, ECSIT, PDX1, POLI, TAF7, ENTPD7, MED8, PIH1D1, NOTCH1, ZBED4, PHF14, TCF12,
API5, SNX3, CRIP1, POLH, RBCK1, ATXN3, CNOT8, CORO7, DNAH17, GID4, F10, LRRC19, SYNJ1, ALPP, HOMER2, ATP9A, APEX1, TUFT1, NANS, NDRG3, GDI2, BEST1, FGF12, TONSL, SMG6,
TAF4B, NHEJ1, SART1, MYOD1, MMP3, PSMC5, APBA1, SLC45A2, ZNF334, RNASEH1, OGA, AKAP3, KRTAP1-3, DDX3X, TBR1, KLHL12, CD4, TFCP2, HOXA4, BAHCC1, ZBTB35, DGKE, ADAM15, TP53I3, DLX4,
CFLAR, FOXG1, VPS39, PARP2, KLRA1P, ZNF493, DNAJB12, TUBGCP5, ZBTB7A, BTBD7, PI15, UBE3A, CPSF1, WARS1, SEC63, G6PC2, YY2, MRPL22, EVI5, ZNF8, SUPT5H, CCDC81, SIGLEC5, CYB5B, CACNA2D1,
PRO2964, MYO15B, KLHL7, APOL2, ATG13, MKRN3, VDAC2, STRN, FLG, EEF2KMT, FAM110B, EPCIP, VEGFB, NPFF, SLC11A2, PMS2P5, RUVBL1, SLC19A1, IQCC, KIF25-AS1, LOC100506571, ZNF749, IL1RAPL2, ULK4, TMEM39A,
FLJ21369, SEMA3G, SREK1IP1, PYY, ABCB8, MLLT10, HNRNPM, SLC2A9, SERPINB7, URB1, HNRNPUL1, NEK9, CABYR, DDX23, ASCL1, LOC100507284, BTN3A1, MBD2, GAPDHS, RPS16, UBXN2B, CRYBB1, CYP2U1, PEX5, PACS1,
PDE7B, OR7A5, SIVA1, GRM2, MAN2B2, TGIF2, CA2, CHRNB1, OR2H1, RLBP1, HMGCS1, ATP10A, OR2H2, CLCN2, EVPL, NFATC3, RGS12, CCN5, BANF1, ADAM22, SPRING1, CLDN15, KIF17, RNLS, HES2,
PRDM9, PCYT2, ARHGDIA, LY6G6D, IKZF4, VPS35, CZIB, GLUD2, OLA1, PTPN21, NDST1, LSM14B, RPL4, FAR2, IFT88, KCNJ10, EDF1, QTMAN, CIZ1, ZXDC, DCAF1, PRKCSH, CEBPG, FGF8, BAALC,
MACIR, GPR75, TMA7, CACTIN, LOC100287483, FGFBP1, RPGRIP1, MINDY2, ZNF208, ATG10, PML, GNAI3, FBXW10B, POLR2G, ELMO2, CS, EIF3H, SPOCK3, PROSER1, LILRB3, PDIA5, ZNF337, IFT20, YIPF1, GIT1,
NBEAL2, ABCA6, MAFG, CDHR5, SPATA6, FUT6, CLIC4, ETV6, SF3B2, GLP2R, IDUA, PRSS23, CPLANE1, BMP5, MTCL2, MAP1S, OMD, DOK1, SYNC, SLC12A4, DNAJA1, FAU, FBXL6, PEF1, MAP3K6,
C14ORF56, NAALAD2, RXFP3, DNAJC28, FGA, DLGAP4, SYNE1, PRCC, LRRC59, USP46, KLK2, MZF1, PRKACG, PAM16, ZCCHC4, TNNT3, HLX, SEPTIN11, OR12D2, SCARB1, ZIC4, LGALS13, GABRR1, RPL23AP7, MAGEL2,
MRPS18A, INSL6, ZNF384, SLC16A2, TRPM1, DHDDS, CLEC3B, MED13L, MARCHF5, RELB, SNRPA1, RBMS2, LSS, PP14571, PRKN, SPATA1, IGH, ZKSCAN5, DYRK1A, C1QTNF1, ATP11A, SEC14L2, UBE2I, NADSYN1, DTNA

Down-regulated or lower (300):
AAGAB, ABCA1, ABCB9, ABHD10, ACAD10, ACBD4, ACTN2, ADGRV1, ALG12, ALK, ALKBH1, ANKMY1, ANKMY2, ANKRD34C, ANKRD53, AP1G2, APC2, APOBEC3A, ARFRP1, ARL3, ARMC8, ASPM, ASPN, ASRGL1, ATAD3A,
ATG7, ATP5PB, ATP6V0A2, ATP6V1D, BIK, BTN2A3P, C5AR2, C6orf47, CACNB4, CAPZA1, CARD8, CBX1, CBX7, CCDC106, CCDC30, CD28, CD320, CD44, CDH9, CDK17, CDKN2D, CENPQ, CLSTN3, CMKLR2, CNKSR2,
COA1, COA3, COLEC11, CPLX2, CREM, CRYBB3, CSF2, CSRP3, CSTF2, CT62, CUL3, CXCR6, CYP27A1, CYP3A7, DCLRE1B, DDX28, DELEC1, DGCR8, DHRS7, DMTN, DNMT3B, DRD3, ELK4, ELSPBP1, EMX1,
ENOX2, ENTPD2, EPB41L4B, EPOR, ERCC3, ESPN, ETV4, EXOSC1, EXOSC7, EXTL3, F12, FAN1, FBXO21, FBXO7, FGF9, FKRP, FLJ11710, FLJ13224, FNBP4, FOXC2, FOXD3, FOXE3, FRAS1, FSTL4, GEMIN7,
GIPR, GLMN, GLRA2, GNRH1, GP1BA, GPR31, GPSM3, GRB14, GRIK3, GRM1, GSDME, GTF2H5, GYG2, H1-6, H2BC13, H2BC3, HAND2, HLA-E, HOXB3, HPGD, HRC, HS3ST3B1, HSD3B2, HTR6, ICMT,
IER3, IL1RAPL1, IL36A, IMPG2, INO80D, IRX5, ITGA2B, ITGB3, JAK3, KAT6A, KCNA3, KCNAB3, KCNC1, KCNH4, KCNJ14, KCNK7, KCNV1, KEL, KIAA1654, KIF18B, KLK10, KNL1, KRT7, KRT84, KRT9,
KYAT3, LINC00588, LINC01711, LMX1B, LOC100128640, LOC100130331, LOC100130354, LSM12, LSM14A, MAGEF1, MAGEH1, MAP3K7, MDN1, MIR622, MPIG6B, MROH9, MRPL24, MRPL35, MRPL40, MRPS22, MYH6, MYL2, NAGLU, NBL1, NBR2,
NFU1, NIN, NOC4L, NOTCH2NLA, NPY4R, NRF1, NRG2, OGFOD2, OR7A10, OSTF1, OTOF, OTUB2, OTUD7B, OXLD1, P2RY10, PANK3, PAQR4, PBRM1, PCDHA2, PCDHA5, PCDHB8, PGAP1, PGAP4, PHF24, PIGT,
PIWIL1, PLCB2, PLEKHA5, PPP2R5A, PRLR, PRMT8, PRPF38B, PRR3, PRSS53, PSD, PSME4, PTGES2, PYGO1, QSER1, QTGAL, RAB3B, RAB40A, RAD21L1, RASGRF1, RAX, RBM19, RBM4, RESF1, RETREG1, REXO4,
RIMBP2, RMI1, RNFT1, RPL23A, RPL32, RPL39, RPLP1, RPS10, RPS18, RPS23, RPS27, RRBP1, RRM1, RRN3, RRP7A, SCTR, SDF2, SH2B1, SH2D2A, SH3BP1, SHPK, SIT1, SKIC2, SKIL, SLC49A3,
SLC4A1, SLC5A12, SLC75A1, SLC9A7, SLCO1B1, SOD1, SOX12, SOX14, SPTBN2, SSX3, ST8SIA5, STYK1, TAF9, TAS2R8, TBC1D1, TCP10L3, TECPR2, TFDP3, TGFA, TGS1, THAP7, TIAM1, TIMELESS, TIMM8A, TMC7,
TMEM121, TMEM248, TNFRSF13B, TNPO2, TP53TG5, TRBV10-2, TRIM33, TSR3, TTLL3, UQCRQ, USP4, USP47, USP53, USP9X, UTP25, VCX2, VDR, VIM, VPS13D, WHRN, XIAP, ZNF205-AS1, ZNF266, ZNF385D, ZNF45
